Gene list: LJP005 HA1E 24H-SU-11274-10
Species: Homo sapiens
Database: Enrichr library LINCS L1000 Chem Pert
Set type: genes differentially expressed after treatment with a drug or compound
Resource: https://clue.io/

Up-regulated or higher (41):
DUSP5 LIMCH1 WASF1 HMGCR CYP51A1 GJA1 TECR H2BC12L KANK2 IRS2 MYH11 HMGCS1 TMEM97 BEX1 INSIG1 PLS1 MSMO1 EBP ELOVL6 FDPS IDI1 KCTD5 SCD ACAT2 H2BC12
HOOK2 GRN HPGD ERG28 CNN3 SQSTM1 SQLE RAMP1 DPYSL2 ETV5 LDLR HLA-B FDFT1 H2BC5 PLAC8 SMARCA1

Down-regulated or lower (52):
CADM1 LUM NR2F2 ADAMDEC1 CFLAR CXCL13 FKBP10 CD24 ITIH5 GREM1 ALDH1A1 CXCL9 FGF13 MMP12 LTF MOK JCHAIN GBP1 IGFBP3 RGS13 IGFBP4 MME ST3GAL5 APOD SGK1
CYP27B1 EGR1 HES1 HMGA1 COL5A1 SELENOP PERP CCL19 NEDD9 P2RX5 RHOH SERPINE1 BZW2 CXCR4 EAF2 KRT14 MMP9 TM9SF3 POU2AF1 CXCL12 LRRC17 RGCC COL1A1 RRAS2 PLOD2
TUBB2A TRBC1
